Set: BRD-K76401790_JNK-IN-5A_A549_24_h_1.11_um
Species: Homo sapiens
Database: Harmonizome dataset LINCS L1000 CMAP Signatures of Differentially Expressed Genes for Small Molecules
Set type: small molecule perturbation
Association: gene-small molecule associations by differential expression of gene following small molecule perturbation
Measurement: gene expression by L1000 assay

Increased expression (47):
- CCN1 (cellular communication network factor 1)
- ASS1 (argininosuccinate synthase 1)
- H2BC4 (H2B clustered histone 4)
- COL6A2 (collagen type VI alpha 2 chain)
- OLFM4 (olfactomedin 4)
- PMM2 (phosphomannomutase 2)
- TPSB2 (tryptase beta 2)
- ALDH1A2 (aldehyde dehydrogenase 1 family member A2)
- CDC20 (cell division cycle 20)
- MSLN (mesothelin)
- CCN2 (cellular communication network factor 2)
- 1060P11.3
- H2AC6 (H2A clustered histone 6)
- ANPEP (alanyl aminopeptidase, membrane)
- H2BC9 (H2B clustered histone 9)
- H2BC12 (H2B clustered histone 12)
- CYP4B1 (cytochrome P450 family 4 subfamily B member 1)
- AMOTL2 (angiomotin like 2)
- MAFF (MAF bZIP transcription factor F)
- TPSAB1 (tryptase alpha/beta 1)
- FOSL1 (FOS like 1, AP-1 transcription factor subunit)
- FABP4 (fatty acid binding protein 4)
- EIF5B (eukaryotic translation initiation factor 5B)
- CAV1 (caveolin 1)
- GADD45A (growth arrest and DNA damage inducible alpha)
- CXCR4 (C-X-C motif chemokine receptor 4)
- CAVIN1 (caveolae associated protein 1)
- HBEGF (heparin binding EGF like growth factor)
- LAMC2 (laminin subunit gamma 2)
- FSTL1 (follistatin like 1)
- ATF3 (activating transcription factor 3)
- GNA11 (G protein subunit alpha 11)
- H3C10 (H3 clustered histone 10)
- KDM3A (lysine demethylase 3A)
- H2BC12L (H2B clustered histone 12 like)
- EPAS1 (endothelial PAS domain protein 1)
- H2BC8 (H2B clustered histone 8)
- FEZ1 (fasciculation and elongation protein zeta 1)
- SERPINE1 (serpin family E member 1)
- CXCL1 (C-X-C motif chemokine ligand 1)
- CCL2 (C-C motif chemokine ligand 2)
- IL32 (interleukin 32)
- WT1 (WT1 transcription factor)
- FNBP1 (formin binding protein 1)
- CD44 (CD44 molecule (IN blood group))
- GAS6 (growth arrest specific 6)
- H1-2 (H1.2 linker histone, cluster member)

Decreased expression (42):
- ABCB6 (ATP binding cassette subfamily B member 6 (LAN blood group))
- AGR2 (anterior gradient 2, protein disulphide isomerase family member)
- AKR1C1 (aldo-keto reductase family 1 member C1)
- ALDH3A1 (aldehyde dehydrogenase 3 family member A1)
- ANK3 (ankyrin 3)
- BAMBI (BMP and activin membrane bound inhibitor)
- CDK1 (cyclin dependent kinase 1)
- CLU (clusterin)
- CPD (carboxypeptidase D)
- CRIP1 (cysteine rich protein 1)
- CXCL10 (C-X-C motif chemokine ligand 10)
- DNAJB1 (DnaJ heat shock protein family (Hsp40) member B1)
- DTL (denticleless E3 ubiquitin protein ligase adapter)
- EIF5A (eukaryotic translation initiation factor 5A)
- ENO2 (enolase 2)
- FOLR1 (folate receptor alpha)
- GPX2 (glutathione peroxidase 2)
- HSPA1A (heat shock protein family A (Hsp70) member 1A)
- IFI44L (interferon induced protein 44 like)
- LXN (latexin)
- MDK (midkine)
- NAMPT (nicotinamide phosphoribosyltransferase)
- NET1 (neuroepithelial cell transforming 1)
- NREP (neuronal regeneration related protein)
- NTS (neurotensin)
- PRIM1 (DNA primase subunit 1)
- RAP1GAP (RAP1 GTPase activating protein)
- RFC2 (replication factor C subunit 2)
- RNF128 (ring finger protein 128)
- ROBO1 (roundabout guidance receptor 1)
- RPA3 (replication protein A3)
- RRM2 (ribonucleotide reductase regulatory subunit M2)
- STAT1 (signal transducer and activator of transcription 1)
- SYNE2 (spectrin repeat containing nuclear envelope protein 2)
- TESC (tescalcin)
- TFPI (tissue factor pathway inhibitor)
- TOP2A (DNA topoisomerase II alpha)
- UBE2A (ubiquitin conjugating enzyme E2 A)
- UBE2C (ubiquitin conjugating enzyme E2 C)
- UCP2 (uncoupling protein 2)
- VAV3 (vav guanine nucleotide exchange factor 3)
- ZWINT (ZW10 interacting kinetochore protein)
